# RPL23A

Organism: Homo sapiens
Source: CM4AI KOLF21J CRISPRi Gene Perturbation Atlas, Harmonizome

Up-regulated genes (437):
WFDC3, PHOX2A, LMO7, PRRG4, AQP3, CNOT8, GRM1, SLC16A7, TRIM62, PHYHIPL, WDR55, TOB1, STMN3, METTL1, ZFR2, VGLL3, ARHGAP6, ZBED3, KIF9, GPS1, EFHC1, NKIRAS1, ATP7A, IL1RAPL2, C14orf93,
BICDL2, OLFML2B, CACTIN, ST8SIA6, PRSS35, ZNF879, DPM2, MAN2A2, RELL2, PDGFC, MTERF2, SHISA3, USE1, MGAT4A, LCA5, LRRTM2, PIM3, AFF3, PCSK6, DNAJC8, AFAP1L2, PRTFDC1, P4HTM, SNRNP35, TUBA4A,
KCNG1, ZNF784, TRAFD1, JAKMIP3, KDM5C, RND1, APOM, TMCO4, PRKACA, KEAP1, RIPOR1, RAB33B, AP5B1, FDXR, UNC50, NAAA, ZNF23, RHOG, ANKRD34B, EFEMP2, DUSP4, CCDC136, ZNF415, CNP, CTC1,
PTPN3, ATP10A, CDKL1, DYNC2I2, DCX, MXD4, KLRG1, KCNC1, SEZ6, PCGF5, AMDHD2, PTPRS, NEK6, KLHL27, FAM163B, SNCB, NPR2, CNPY4, NDOR1, IFT172, PINLYP, NPAS2, ENC1, EPDR1, SYNGR2,
DLGAP4, HPN, STAU1, ADGRL4, BMP7, C11orf68, BAG4, LINGO3, MDFIC, METRN, MAP3K5, LPCAT4, TMEM231, EPRS1, ARHGEF17, IRAK2, ZNF45, PIPOX, LYSMD4, ZNG1C, TEC, VASP, GLRB, HYKK, LRP2,
PABPC1L, NOXO1, NLGN2, ANKMY2, ADAMTSL3, CPT1B, LRRC27, IFT22, ST6GALNAC6, PCSK7, TMEM74, SYTL2, GMPPB, JAK2, ZNF605, ZFP2, SLC60A2, MFSD8, GPR37, TNN, CA5B, EPM2A, GIPR, IFI27, TGFA,
SCAND3, RERGL, ARHGEF19, RBAK, MRAP2, STAMBPL1, ANGPT1, IRAK1, SARM1, RRP8, ANKDD1B, JCAD, RANBP6, GPSM2, MEIS1, LGALS8, PLA2G10, ZNF778, TAP1, DACT1, CFAP300, RBM42, MAP1LC3B2, EOLA2, PER2,
VPS25, LPGAT1, HAPLN4, RRAGC, DAB2, PJVK, PEX13, TYRO3, PYROXD2, ACTMAP, TOM1L1, ZNF222, FAM184B, KLHDC4, CNOT6L, SPPL2B, MSS51, TFE3, SFT2D1, DGUOK, PTCHD4, TIMP4, SPC24, MTMR10, MYT1L,
CYRIA, RGS16, MYO15B, MTSS1, CYP4V2, PIGC, CD37, INHBC, C11orf24, NOTCH2NLC, ODAD2, LRRIQ4, TLNRD1, IFI16, TAGLN3, KCNK5, IFIT1, C2CD2L, GHDC, PCGF2, TSPAN33, LAMB2, MDH1B, CREBZF, BIN3,
FZD2, FZD8, CCDC28A, PRPF39, SIK1, MTFR1L, ZBTB25, ZRSR2, TRIM58, UBE2J1, RHOT2, GDPD3, SLC5A2, ETFRF1, ANO9, SPTB, SHKBP1, RASL11B, AGRN, MFSD2A, MATN2, GALK2, KCTD10, GRM3, NUDT17,
ZC3HAV1L, CROT, MARS2, METTL25, XKR8, TMEM43, VPS37D, PDHX, NTMT2, CCDC71L, NID1, FJX1, RERG, SMIM1, HYDIN, LRRC45, SLC25A10, COMMD8, CD79B, HRAS, RAB6B, HSD11B2, HTRA1, CGAS, RINT1,
PARVB, HAPLN1, ZSCAN21, CLTCL1, CADM3, ARHGAP4, MAP2K3, H2AC7, OTOA, CEP76, SMIM24, CALB2, SIX5, LOC124904942, ITPKB, TGFBR3, TBX19, HIPK4, DPH7, DGKK, MACIR, CLGN, BORCS6, WDR45, KLHL14,
ATF6B, MRPL1, OLFML2A, NFKBIE, RETREG1, MRO, SAMM50, IMPDH1, TFR2, MTFR2, UTF1, PAGE4, SLC67A2, STAB2, PTPRR, GAL3ST1, ZFPL1, BRINP2, HSD11B1L, ZNF629, TTPA, SEC14L4, DAAM2, PINX1, MXD3,
ZNF525, NELFCD, TEAD4, PDE3A, DTX2, COLQ, EML1, CFL2, EHBP1L1, COG1, FAM199X, C19orf44, LOC124904542, CDH18, CDK3, GTPBP8, CA4, HARBI1, DPYD, XK, WDR11, ZNF394, BLZF1, HS3ST1, RPA1,
LAMTOR3, TWIST2, ABCF3, SLC25A22, GARIN6, MYB, SPOCK2, PRKCSH, TRDMT1, MVB12B, SLC44A2, KCTD21, FANCG, MDC1, CHRNA9, MTRF1L, RBL2, ZSCAN9, LDLRAD4, SPRTN, TCHP, GRM5, CATSPERE, ADORA2A, ACTL10,
CSRNP2, KLHL29, CACNA1D, ANKRD45, SCARF1, STAT5A, MAT1A, PKD1L2, RAI1, BCL2L11, MXI1, CDPF1, SLC2A14, TMEM266, ZNF236, BCAS2, RHOU, CPOX, KLHL36, SLC52A3, CYP39A1, GCK, ANKRD49, CALHM2, RNF19B,
KLHDC7A, GDF6, CAMKV, FMNL3, ASPHD1, COMMD5, PNMA1, PRR16, RGPD5, SHF, TMEM62, COG4, IL4R, AK2, B3GNT7, RNPC3, LAD1, CFD, CCDC175, ABTB1, TXNDC9, ART5, SERPINF2, FOSL1, GYG2,
PLEKHM1, HECTD3, MAPK13, TRABD, ZNF432, LPIN3, SLC35A1, TGFBRAP1, SLC6A8, SIAH2, ARMCX5, DSCC1
